# CPC004 PC3 6H-gw 1929-10.0

Organism: Homo sapiens
Source: Enrichr library LINCS L1000 Chem Pert
Set type: genes differentially expressed after treatment with a drug or compound
Resource: https://clue.io/

Up-regulated or higher (24):
- ATF1 (activating transcription factor 1)
- BAHCC1 (BAH domain and coiled-coil containing 1)
- C6orf62 (chromosome 6 open reading frame 62)
- CD4 (CD4 molecule)
- CTNNAL1 (catenin alpha like 1)
- ELK4 (ETS transcription factor ELK4)
- HESX1 (HESX homeobox 1)
- HNRNPH3 (heterogeneous nuclear ribonucleoprotein H3)
- HOMER2 (homer scaffold protein 2)
- IL16 (interleukin 16)
- IQCH (IQ motif containing H)
- KBTBD11 (kelch repeat and BTB domain containing 11)
- NPM1 (nucleophosmin 1)
- NPR2 (natriuretic peptide receptor 2)
- NPRL3 (NPR3 like, GATOR1 complex subunit)
- NUBP2 (NUBP iron-sulfur cluster assembly factor 2, cytosolic)
- PODXL (podocalyxin like)
- PPIC (peptidylprolyl isomerase C)
- PPP1R14B (protein phosphatase 1 regulatory inhibitor subunit 14B)
- PRKCI (protein kinase C iota)
- PTPN13 (protein tyrosine phosphatase non-receptor type 13)
- RFX1 (regulatory factor X1)
- TAPBPL (TAP binding protein like)
- TMEM97 (transmembrane protein 97)

Down-regulated or lower (9):
NPRL2 ALPK3 PLSCR1 DPYD DSG2 FRS2 CTTN KEAP1 DHRS2
